Gene list: BRD-K52911425_-666_PC3_24.0_h_10.0_um
Species: Homo sapiens
Database: Harmonizome dataset LINCS L1000 CMAP Signatures of Differentially Expressed Genes for Small Molecules
Set type: small molecule perturbation
Association: gene-small molecule associations by differential expression of gene following small molecule perturbation
Measurement: gene expression by L1000 assay

Increased expression (102):
STS, SLC2A10, H2BC5, BEX4, VNN1, HSD17B2, HOXD1, 1060P11.3, FABP1, SLC14A1, CAMK2N1, CEACAM6, NFASC, LPAR6, GSN, FNBP1, YPEL5, GSDMB, FABP4, TXNIP, C14orf132, CHGB, CEACAM7, H2AC6, SYNE3,
KRT20, ALDOB, ANKRD36B, ATP9A, COLEC12, HPGD, TPP1, AREG, DHRS3, CDC42EP3, CP, IRS1, TOX, CLIC5, FCGBP, YIPF3, IL1R1, TNFRSF21, MYO1D, TSPAN7, PDGFRA, FHL1, DIPK1A, SPRY1, FEZ1,
SCGB1D2, INSR, LGALS8, EFHD1, WFDC1, A2M, STON1, POLD4, SGCE, ADGRF5, NT5E, RFTN1, SERINC5, BCAS1, GAS6, CTNND1, CCN2, AMIGO2, DUSP6, ERBB4, SLC38A1, SEL1L, HBP1, TNS3, BASP1,
ERBB2, RGCC, ACKR3, OLFM4, ZNF91, PRSS23, ETS2, SEMA3C, DKK3, WLS, FOXO4, CEACAM1, VAMP1, CD55, CPT1A, SCGB2A1, ISYNA1, STMN2, TRPS1, TMEM35A, MVP, SCGB2A2, DEPTOR, SLC5A3, CLCA4,
CCNG2, INA

Decreased expression (101):
ABCE1, AK1, AK4, ASF1B, AURKA, BIRC5, BNIP3, BUD23, CCNA2, CDC25A, CDC6, CDH2, CDK1, CDKN3, CENPA, CENPS, CENPU, CKS2, CSE1L, CTPS1, CXCL8, CYB5A, DBF4, DDX39A, DLGAP5,
DNAJB1, DTL, DUSP14, EIF2S1, EIF4E, EIF5A, ELAVL1, EMP3, EZH2, FEN1, FOSL1, FOXM1, GGCT, GINS1, GINS2, H2AX, HSPA14, IGFBP3, IMPA2, JPT1, KIF14, KIF20A, KPNA2, KRT10, LPL,
LRRC59, LSM4, LTF, MCM10, ME1, MLLT11, MRPS7, MYBL2, NME1, NUP58, NUP85, NUP98, ODC1, PARP2, PBK, PFKP, PGC, PITX1, PLK1, PLOD2, POLA2, POLE2, PRC1, QDPR, RAE1,
RFC2, RFC3, RPP40, SACS, SFN, SHCBP1, SMC4, SNRPF, SNRPG, SRM, SRSF3, SRSF7, STMN1, SUV39H1, TACC3, TDP1, TIMM13, TIPIN, TMPO, TNFAIP6, TNFRSF12A, TPX2, UBE2C, UBE2S, UCHL1,
UGCG
